Organism: Homo sapiens
Source: Harmonizome dataset CM4AI KOLF21J CRISPRi Gene Perturbation Atlas
Set type: gene perturbation
Association: gene-gene perturbation associations by differential expression of gene A following perturbation of gene B
Measurement: gene expression by RNA-seq

Increased expression (244):
LOC122526780, TRIM74, TP63, TRPM1, STX11, HTR3E, CLEC9A, ITK, LY96, GLUD2, SVOP, KISS1, FGF22, OR2A12, MT1M, PLB1, MAMDC4, ALKAL1, ASGR2, TNR, COL19A1, PRSS54, C2orf78, NIBAN3, HNF4A,
DPEP2, PCDHB1, TM4SF20, OR2B6, PRSS41, PDYN, UCN, SLC26A1, ADGRE1, PTPRH, XAF1, LRRTM2, DNASE1L3, MGAM2, PDZD9, CCL3, TM4SF1, KCNE2, DLX4, DLL4, RIMBP3C, PNOC, NPIPA3, GNRHR, HBZ,
LGALS2, MGARP, CACNG1, BAAT, HBA1, GFAP, SULT1A2, SIGLEC9, OPRL1, TNFSF18, BIRC7, PTGFR, GCKR, CYP4F12, MRC1, MUCL3, CD300LF, BNC1, APOBEC3H, GC, DOK2, ZNF441, KHDC1L, FAM228A, CSAG2,
YPEL4, RAG1, TEX13C, ELOA2, TEKTIP1, JAML, G6PC1, CCDC198, GGTA1, ANGPTL8, H1-6, NDP, PRG3, GDF9, CHRD, MAGEB1, TUBA3D, PCDHB11, ZNF726, OR2A1, KLF17, TMEM212, COL20A1, SLC22A25, C10orf67,
FGFBP2, C7, PGLYRP2, CCR3, PRR18, CREB3L3, IL6, HAPLN2, C1orf162, RASL10A, OR9Q1, SLC28A1, MFNG, NNMT, LCNL1, SPNS3, KLHL1, SLX1A, OR10G3, HEPACAM, LCN8, LCN1, JSRP1, CAMK2A, NPBWR1,
SLC14A1, TCEA3, AQP1, DES, CIDEA, A3GALT2, LRRC43, TMEM132E, AGR2, TMIGD3, KCNK7, C9orf50, POU3F2, SLC7A4, MR1, PPEF2, FGF10, DKK2, CLEC4D, LYPD5, MOS, LRRC25, KCNA1, ABCA6, ITIH2,
TPPP, HAGH, PPP1R27, CXorf58, GOLGA8R, VCX, SLC36A3, CLEC14A, DND1, PCDHGB2, PNLIP, IRX1, RANBP3L, DRC5, KLK15, FBXO40, MEIG1, SPEF1, ITGB7, DMRT1, DHRS9, CDH17, SYNGR4, KRTAP4-3, IRX4,
DENND5B, KCTD19, NOS2, UBE2H, CLINT1, UNC5CL, SMCO2, MLIP, EGFL6, IL23A, ATP2A1, LINC02798, CLC, STX19, GARIN2, BTG1, NCLN, TACC1, SKIC2, SPOUT1, WNT9A, FKBP4, ICE2, SPAG17, NAALADL1,
ZNF766, GPR27, RNF138, HS1BP3, TRMT112, TSPAN10, POU6F1, RCN2, IFNLR1, BCL7B, GRM5, WDR74, ABCC9, DAW1, CCDC152, RTEL1, ESCO2, SHC2, POLR2M, CRYL1, FXYD2, AMER2, TOMM5, VEPH1, CRLS1,
C15orf40, SEC14L2, SMOC2, EIF1AX, BCS1L, CFLAR, LHFPL6, KLHDC4, TENM1, HNRNPH3, C1orf35, FH, RPS6KA6, BIRC2, APP-DT, ZC3H15, NLRX1, DPM2, DPP8

Decreased expression (108):
PHYHIPL, ADM5, CCDC183, ATAD3C, GPATCH11, CHRM1, F7, PAG1, VSTM2A, ASPA, ETV2, LRRC63, MMP26, TSHZ1, OVCH1, NWD1, ALDH1A1, ALDH8A1, UPK3A, H4C12, CCDC178, OSTN, ZFP92, PPP1R14C, C2CD4D,
SEPTIN4, RBP5, SNX32, DPP7, FLRT1, OMG, IPCEF1, HSD17B6, PLAAT5, CASR, ZNF160, EEF1AKMT2, FBH1, STK11IP, HID1, ILF3, PSME3IP1, ZBTB21, MAGEF1, CSRP2, BOP1, MAPK10, ST13, USP43, AURKA,
NAT14, IZUMO2, R3HDM4, ACO1, NPIPB11, TINCR, RUMY3, ZNF775, RHOBTB1, KLHL10, RECK, BMI1, HYAL3, RIMS4, SMUG1, ABL2, ZBTB20, CAPN5, RAB6A, DNAH9, PUS1, CA11, FRYL, COL5A1, TRIM41,
ATP4A, DNAJC12, SOCS6, CDK3, RASGRP3, CATSPERD, CHRM2, CLTRN, SLC18A2, BCLAF3, IRF2BP2, U2AF2, MED27, HPS4, STX3, TEX15, GALNT6, ERCC2, MCOLN1, NCKIPSD, CELF1, SPIN2B, APCDD1, BSDC1, RBM48,
EEFSEC, UROS, TUBGCP3, SMCHD1, RABAC1, MINDY1, KCNV2, SYDE2

Gene list: MUS81
MUS81 structure-specific endonuclease subunit.  (NCBI Entrez Gene Database, 80198)
